Organism: Homo sapiens
Source: Harmonizome dataset LINCS L1000 CMAP CRISPR Knockout Consensus Signatures
Set type: gene perturbation
Association: gene-gene associations by differential expression of gene A following perturbation of gene B
Measurement: gene expression by L1000 assay

Increased expression (250):
IFI27, S100P, XIC, TNFSF10, ANXA3, DHRS2, CA2, TCTA, ISG15, IFI16, ABLIM1, GALNT6, POLDIP2, IFI44L, CLTB, GOLGA8A, ANXA1, IFIT1, PAN2, GABRP, SGK1, DMTF1, KRT7, PSCA, TPM4,
FHL1, RASSF2, OXTR, TAGLN2, LGALS13, S100A10, IKBKE, KRT13, TNFSF4, TNNC1, FOXG1, SPRR3, AKAP12, MT1F, EDN3, TEX10, BEX3, PRNP, IFI44, CRYAB, RBMS1, TFF2, TARBP1, SLC2A10, RAB11FIP1,
CLEC2B, MBOAT7, CLDN18, FZD6, PEG3, TESC, TCN1, MT2A, MX1, PIGP, SP100, SOX11, GNAS, KRT23, EGR2, LOXL2, SLPI, ATP6V1G1, LY96, IL32, CST1, CDH2, IFITM1, MUC5AC, CRK,
DKK1, TNFAIP3, SULT1C2, BST2, KDM3A, F3, ALDH3B2, GSTP1, MT1H, NLRP2, KCNJ16, MYBPC1, ANXA2P2, IL1R2, TMEM243, FABP7, AKR1B10, CNN2, GLIPR1, B2M, RGCC, KLF6, ADA, PPP1R15A, CRABP1,
HSPA6, U2AF1, DSG3, NCOA4, CLEC2D, PTHLH, PXDN, RGS13, ID3, FOXE1, PI3, MFAP5, MAP3K7CL, SLC2A5, CSTA, GYPC, PMAIP1, TMED9, HSP90B1, CTSB, RFTN1, IER2, SCGB2A2, PADI2, MAL,
SNAPC1, TWF2, RNASET2, CTSE, TFF1, DLST, CCNA2, LGALS3BP, S100A7, LEPROT, BMP2, BID, ATF3, MT1E, GASK1B, HOPX, COL10A1, TCEAL9, HLA-F, FPGS, NHERF1, BAX, SRC, IFITM3, CCN2,
HMOX1, HLA-B, FABP5, SLC7A11, TMEM230, DNTT, MT1HL1, RABAC1, BCAS1, SPINK5, ZNF83, SNRPB2, BCL2A1, PLK2, SNRPB, NOX4, IFIT3, SRPX2, HLA-A, PCNA, SAT1, GPRC5A, KLF2, EFNA1, HMOX2,
FADD, PLLP, MMP7, HSPA5, MAP1LC3B, COG7, SCGB2A1, IGF2BP3, ERP44, TAGLN, CLIC5, MVP, MCL1, RBM34, NINJ1, HK2, CFAP20, BFAR, MRPS12, CALCRL, BAALC, PITX1, WNT5A, PDZK1IP1, HBEGF,
BLNK, IGFBP2, RETREG1, CARHSP1, CPVL, DSE, CDKN1A, ELL2, GKN1, MSN, BMP7, ARHGDIB, PLEKHJ1, ZYX, ARL14, POSTN, MYO1C, LPAR6, CD53, CSTB, ING4, TRIM22, FDX1, AMDHD2, ZBED2,
CREB3L1, GPR137B, GADD45B, ADM, TAF1D, LRRFIP1, SEC61B, PSAP, ACAA1, ACTA1, IQGAP2, ATP6V1D, GNA13, TSPAN1, HHEX, FXYD3, TGFBR2, MNAT1, NPM1, KLF7, TMEFF1, EZR, ARPC3, NMRK1, P2RX4

Decreased expression (249):
WDR7, MAP7, SPRED2, CHKB, TPSAB1, PPP3CA, RPS4Y1, AKR7A2, ELOVL5, IGFBP5, MAOA, DDAH1, PLPP3, ZBTB18, CCL19, PDZRN3, SERPINI1, CYP1B1, TGFB3, RAPSN, SLC27A2, LTBP1, ADIRF, HMGB3, FADS1,
NAV3, ZNF423, RRS1, ELN, AKR1C2, EIF1AY, AKR1C1, AKR1C3, CNPY3, DEGS1, FASN, RCAN2, SERPINF1, ALDH3A2, KDM5D, KANK2, ZBTB16, JCHAIN, ABCC4, DCLK1, PRKAR2B, TBC1D16, IGFBP1, TSPAN7, SLC26A2,
FBLN1, MYH11, FAM117A, XPO7, NPY, RTN1, STAT3, SSX2IP, OLFM4, GLUD1, CNN3, PCK1, PRKDC, TMEM158, IDO1, PPP3CB, PDE2A, NOTCH2, MYB, SLC3A1, CHD1L, APOLD1, ADARB1, AQP3, CYFIP2,
RRAGA, DPYSL2, ANP32E, CLGN, SMTN, NCOA2, CRISPLD2, NOTCH3, TRIB2, MFHAS1, MRTFB, CCL13, AGAP1, NEO1, SLC37A4, LPAR1, PTP4A2, SKIC2, REG1B, CXCL13, CDH1, TGM2, SLC20A1, GGCT, COCH,
RAMP1, TM7SF2, TGFBR3, RNF144A, HDAC4, EHF, DGS2, LRP8, IRS1, CXCL9, TRIM37, ANGPTL2, IGFBP3, SGMS1, CDKN2C, FKBP9, GCLC, RCL1, COL15A1, SRPK1, ZMIZ1, SYNE3, SETBP1, PMEL, MCM6,
RALGAPA1, STK26, FXYD1, PRKAR1A, HSD11B1, STUB1, AVL9, GEM, ADGRF5, APOD, ADCY1, NARF, PFN2, NETO2, ANKRD17, PRDX4, CRYM, EPHX2, CPM, LRFN4, FAM13A, EML3, EIF3L, CDKN1B, GOLIM4,
ASPH, TNS3, ST18, KLK3, SERPINE2, DNASE1L3, NR2F1, STEAP3, MAGEA3, PTPRD, HNRNPH2, RERE, CIT, MAP3K5, SOCS5, HNRNPL, CDC42EP3, FOCAD, BICRAL, CFB, ZMIZ2, HOMER2, GNMT, ADAMTS1, LGR5,
SCUBE2, SEH1L, ODC1, UBR4, CHEK2, KLHDC2, SF3B3, KCNH2, PIR, NEFH, ALDH1A3, SRRM1, CXCL11, FECH, SORD, SEPTIN11, ACSM3, AGT, TCFL5, DLEU1, USP48, MAF, TMEM164, NAV2, LEPR,
NSF, DCXR, GNG11, RSBN1, H2AZ2, SLC39A6, KIAA0232, SNRNP40, CCNF, EHMT2, BAHCC1, PFKM, MDC1, KIAA0930, RXRA, MGAT2, GGA1, RTN3, TSPYL5, INSIG1, ALDH1L1, DSP, RGS5, KLK2, HERC2,
TMEM97, IPO13, MTARC1, EPHB6, KLF1, CCL21, GTPBP1, CRY1, YKT6, EPHB2, VPS13C, TNC, FNDC3A, RAI2, EPS15, REG1A, MPRIP, GPSM2, ABCB6, DPY19L1, GMPS, PLCB3, FGL1, LIN7C

Set: CRTC1
CREB regulated transcription coactivator 1.  (NCBI Entrez Gene Database, 23373)
Link: https://ncbi.nlm.nih.gov/gene/23373
